Organism: Homo sapiens
Source: Enrichr library LINCS L1000 Chem Pert
Set type: genes differentially expressed after treatment with a drug or compound
Resource: https://clue.io/

Up-regulated or higher (104):
ACSF2 ADAMTS8 ADAR ADCY9 ADD3 AGPAT3 AGPAT4 AHCYL2 AKIRIN2-AS1 AKT1 ANKRD2 ANXA2P1 APAF1 APOE ARHGAP19 ARHGAP22 ARHGAP33 ARHGDIB ARHGEF17 ASB1 ASB8 ASCC3 ASCL1 ASIC2 ASPN
ATG12 ATP2B1 ATP5MJ BABAM2 BCKDHB BTN3A1 C1QA C1QB CACNA1I CAPN1 CAPRIN1 CCDC144A CD84 CD86 CDKN2D CENPA CHIC2 CHRM5 CIC CLDN8 CNIH1 COL5A1 CRYGB CTBP2 CYP1A2
CYP2A7 CYP2D6 DACT1 DDR2 DPYSL4 ECHS1 EPS8L1 ESYT1 ETAA1 FFAR2 FGF8 GAPDH GFAP GNAI2 GPATCH3 GPER1 GRM5 GYG2 HAVCR1 HBB HGF HROB HTR5A IGHM IL22RA1
IQGAP1 ITGBL1 ITIH3 KCNJ5 LHCGR LINC00574 MEIS3P1 MEST MVB12B NPY NQO2 OXCT1 PKP3 PLS1 POGLUT2 PPIL2 PPP1R14B PSME2 PTPN21 RAB14 RASGRF1 RPN1 SKIC2 SMARCA4 SPAG7
STAT5B STUM TFDP1 WASHC4

Down-regulated or lower (45):
- H2AC6 (H2A clustered histone 6)
- CHI3L1 (chitinase 3 like 1)
- C8A (complement C8 alpha chain)
- CYP2C9 (cytochrome P450 family 2 subfamily C member 9)
- GUF1 (GTP binding elongation factor GUF1)
- HLA-DRA (major histocompatibility complex, class II, DR alpha)
- CADM3 (cell adhesion molecule 3)
- EIF4E2 (eukaryotic translation initiation factor 4E family member 2)
- CROCC (ciliary rootlet coiled-coil, rootletin)
- FER1L4 (fer-1 like family member 4 (pseudogene))
- C6orf62 (chromosome 6 open reading frame 62)
- COASY (Coenzyme A synthase)
- ASIC1 (acid sensing ion channel subunit 1)
- SMNDC1 (survival motor neuron domain containing 1)
- PRKACA (protein kinase cAMP-activated catalytic subunit alpha)
- SRC (SRC proto-oncogene, non-receptor tyrosine kinase)
- CYP2A7P1 (cytochrome P450 family 2 subfamily A member 7 pseudogene 1)
- CTTN (cortactin)
- DLK2 (delta like non-canonical Notch ligand 2)
- ITGB4 (integrin subunit beta 4)
- APOC4 (apolipoprotein C4)
- ASGR2 (asialoglycoprotein receptor 2)
- BMP2K (BMP2 inducible kinase)
- FKBP4 (FKBP prolyl isomerase 4)
- ARHGAP15 (Rho GTPase activating protein 15)
- EFCAB14 (EF-hand calcium binding domain 14)
- COPB2 (coat protein complex I subunit beta 2)
- BRCA2 (BRCA2 DNA repair associated)
- SHB (SH2 domain containing adaptor protein B)
- ADH5 (alcohol dehydrogenase 5 (class III), chi polypeptide)
- SESN1 (sestrin 1)
- LPGAT1 (lysophosphatidylglycerol acyltransferase 1)
- CYP1A1 (cytochrome P450 family 1 subfamily A member 1)
- HS3ST1 (heparan sulfate-glucosamine 3-sulfotransferase 1)
- ZNF10 (zinc finger protein 10)
- GOLPH3L (golgi phosphoprotein 3 like)
- FTCD (formimidoyltransferase cyclodeaminase)
- ALDH18A1 (aldehyde dehydrogenase 18 family member A1)
- HNRNPL (heterogeneous nuclear ribonucleoprotein L)
- RFX5 (regulatory factor X5)
- CNOT4 (CCR4-NOT transcription complex subunit 4)
- EED (embryonic ectoderm development)
- CABIN1 (calcineurin binding protein 1)
- HLA-DQB1 (major histocompatibility complex, class II, DQ beta 1)
- TPD52L2 (TPD52 like 2)

Gene set: CPC019 VCAP 24H-BRD-K67870070-10.0
